# CPC019 VCAP 6H-BRD-K94544211-10.0

Organism: Homo sapiens
Source: Enrichr library LINCS L1000 Chem Pert
Set type: genes differentially expressed after treatment with a drug or compound
Resource: https://clue.io/

Up-regulated or higher (38):
- ACTB (actin beta)
- ADCY9 (adenylate cyclase 9)
- AMZ2 (archaelysin family metallopeptidase 2)
- APMAP (adipocyte plasma membrane associated protein)
- ARHGAP35 (Rho GTPase activating protein 35)
- ATF4 (activating transcription factor 4)
- BTN2A1 (butyrophilin subfamily 2 member A1)
- C14orf93 (chromosome 14 open reading frame 93)
- C5 (complement C5)
- CASP10 (caspase 10)
- CCL18 (C-C motif chemokine ligand 18)
- CCND3 (cyclin D3)
- CCNH (cyclin H)
- CD84 (CD84 molecule)
- CDC14B (cell division cycle 14B)
- CDH2 (cadherin 2)
- CLCN7 (Cl-/H+ antiporter 7)
- CLEC4A (C-type lectin domain family 4 member A)
- DBP (D-box binding PAR bZIP transcription factor)
- DSG2 (desmoglein 2)
- DSP (desmoplakin)
- EDA (ectodysplasin A)
- ELAVL4 (ELAV like RNA binding protein 4)
- ELK4 (ETS transcription factor ELK4)
- ENPP1 (ectonucleotide pyrophosphatase/phosphodiesterase 1)
- EYA2 (EYA transcriptional coactivator and phosphatase 2)
- FLAD1 (flavin adenine dinucleotide synthetase 1)
- FLJ42627 (uncharacterized LOC645644)
- GYG2 (glycogenin 2)
- HLA-DRA (major histocompatibility complex, class II, DR alpha)
- IFI44L (interferon induced protein 44 like)
- MIR9-1HG (MIR9-1 host gene)
- MNAT1 (MNAT1 component of CDK activating kinase)
- NOTCH1 (notch receptor 1)
- RETREG2 (reticulophagy regulator family member 2)
- SLC35F6 (solute carrier family 35 member F6)
- SPP1 (secreted phosphoprotein 1)
- TMEM230 (transmembrane protein 230)

Down-regulated or lower (14):
- OR10J1 (olfactory receptor family 10 subfamily J member 1)
- HSPG2 (heparan sulfate proteoglycan 2)
- KRT4 (keratin 4)
- ADAM22 (ADAM metallopeptidase domain 22)
- NRXN2 (neurexin 2)
- KNOP1 (lysine rich nucleolar protein 1)
- GALR2 (galanin receptor 2)
- ZNF821 (zinc finger protein 821)
- STK38 (serine/threonine kinase 38)
- SNX11 (sorting nexin 11)
- COMMD8 (COMM domain containing 8)
- MVB12B (multivesicular body subunit 12B)
- ABCC5 (ATP binding cassette subfamily C member 5)
- ADAM23 (ADAM metallopeptidase domain 23)
